Eosinophilic Noneosinophilic Rhinosinusitis Polyps GSE72713 1
Homo sapiens, Enrichr library RNAseq Automatic GEO Signatures Human

Study: GSE72713
Set type: genes differentially expressed between conditions of a GEO RNA-seq study

Up-regulated or higher (250):
PTGDR2, CLEC12A, CD44, IL4R, IGLV1-40, MPZL3, PRSS33, HPGD, PAPSS2, PHLDA1, NCF1, CEACAM1, UGT2B11, CCN1, VASP, MNDA, PGM2, DSC2, CDH26, RHBDD2, KLF4, CTSC, RASSF2, CD177, NOTCH1,
ADAM8, DGKD, LDHA, COTL1, G6PD, ADAMTS1, CREB3L2, LPCAT2, ALPK2, SLC5A3, KLF3, AURKA, SREBF2, TIAM1, PIM1, TRPM6, SLC26A2, TMEM158, TPSB2, KRT6A, TFF3, MS4A2, JAML, RPLP0, IFI30,
DDX21, CS, IGLV1-44, NCF2, LAPTM4B, SEPHS2, PCBP1, CMIP, STRAP, DOK6, SYNGR2, UCK2, CD101, THBS1, CEBPE, SPON1, SLC20A1, FOS, NRARP, CAPNS2, PIK3R6, VWA1, XPOTP1, CPA3, CSF2RB,
BHLHE40, FNDC3B, HLCS, DAP, ADCY3, ADGRE3, VARS1, PLAU, NEK6, ATP2A3, VSTM1, RP13-644M16.4, TMEM273, MRPS6, TPSAB1, EFNA1, CISH, BZW1, PGD, TNFAIP1, LAMA5, NPR3, PTP4A1, ADORA3, TMEM164,
LRRC59, HRH1, ADGRE1, HDC, RAB7A, SRPX2, LFNG, TP53INP2, VCL, ECM1, SLC6A6, ADAMTS6, MMP25, MICAL2, ALOX15, MTHFD1L, RP11-1166P10.8, RAI14, POLR2A, ITGA6, MYO6, TNS4, CD55, ST6GAL1, ADGRE4P,
IVNS1ABP, SEC16A, KIT, IL17RB, COL6A5, GGH, CORO1C, SIGLEC6, TNFRSF21, CFL1, SCG2, SEMA4A, SRPRA, LRRC8A, PLEKHB2, CCR3, CR1, RAB3D, TNFRSF6B, EFHD2, COL15A1, ENTPD7, HMOX1, GCA, FASN,
SUCNR1, IGHV3-20, LIMA1, XBP1, C11orf24, CKAP4, GAPT, DUSP6, HSPA5, ALOX5, MEOX1, FCGBP, ACE, RAB44, BMAL2, YWHAG, CTSG, ACTB, CBL, GPI, SH3BP4, PRKCA, SUSD1, FBP1, NABP1,
SERINC5, WDR1, ZYX, SEC14L1, MIDN, FCER1A, RP11-162P23.2, JCHAIN, AL513122.1, TMEM71, HK3, CCN2, CD300LF, PTAFR, TPM4, FURIN, CCL13, S100P, WSB2, STUM, KRT23, ELOVL5, HK2, ACSL4, ACTN1,
SULF2, PAPPA, STK38L, PYGL, SERPINB8, SLC16A3, SDC1, FAM110C, SORL1, IGLV2-11, CST1, TGFA, FCER2, PDK1, STX3, APOBR, TFRC, H3C1, ABCC1, IGLV9-49, ITGAM, TMEM87B, MAPKAPK3, MYD88, ALAS1,
AMD1, CCL18, ATP1B3, B4GALT1, DCAF7, LRP2, LAMB1, ABHD2, UAP1, ADCYAP1, DCHS2, HMGCR, RGS5, HYCC1, CD300LB, RP11-704M14.2, POSTN, CLC, RBM3, ARRDC4, SWAP70, TREM2, DIAPH1, RNPEPL1, PTGS1

Down-regulated or lower (250):
ABI3BP, AC005281.1, AC010091.1, ADAMTSL1, ADGRF2P, AGBL4, AKAP12, AKAP14, ALDH1L1, ALDH3B1, ANKS1B, AQP7P1, AR, ARHGAP36, ARMC2, ARMC3, ART5, ATP1A2, ATP6V1B1, ATRNL1, AXDND1, BBS9, BMS1P7, BX072566.1, C16orf89,
C1orf87, C22orf15, C6orf118, CAPS2, CAPSL, CBLN4, CCDC146, CCDC17, CCDC170, CCDC181, CCDC187, CCDC33, CCDC40, CCDC74B, CDHR4, CDKL2, CETN2, CFAP100, CFAP144, CFAP157, CFAP206, CFAP263, CFAP43, CFAP46, CFAP52,
CFAP54, CFAP57, CFAP58, CFAP61, CFAP65, CFAP90, CFAP91, CFAP95, CILP, CIMAP3, CIMIP1, CIMIP5, CNKSR2, COL25A1, COLGALT2, CPED1, CROCC2, CRTAC1, CSRP2, CT45A1, CTAGE10P, CYP11B1, DAW1, DCDC1, DLG2,
DNAAF1, DNAAF11, DNAAF6, DNAH5, DNAH7, DNAH9, DNAI1, DNAI2, DNAI3, DNAJA4, DNASE1L3, DRC1, DRC10, DSEL, DYDC2, DYNC2H1, DYNLRB2, ECRG4, ECT2L, EFHB, EFHC2, ELAVL4, ENKUR, EPHA3, ERBB4,
FABP4, FABP6, FAM180A, FAM187A, FBXW10, FCRL4, FOXJ1, FRMPD2, FXYD1, FYB2, GAS2L2, GDF6, GFRA1, GHR, GLRB, GS1-590J6.2, GSTA3, GSTM5, GUCY1B2, GUCY2F, HMGB1P11, HMGCLL1, HOATZ, HSPA8P7, IFIT1,
IFT172, IFT57, IL12A, IQUB, JHY, KCTD16, KIAA1549L, KIF6, KLHL32, KRT3, KRT83, LEPR, LMO3, LRFN5, LRP1B, LRRC10B, LRRC46, LRRC49, LRRC63, LRRN3, MARCHF10, MLF1, MOGAT2, MORN2, MORN5,
MS4A8, MUC15, MYH15, NAALAD2, NEK11, NEK5, NEURL3, NHLRC4, NPHP1, NPY2R, NRG3, NSUN5P1, NTRK3, NXF2, ODAD1, ODAD2, ODAD3, OGN, OOSP1P2, OR10C1, OR52A4P, OSBPL6, OSCP1, PDZRN4, PIWIL1,
PLAT, PLCXD3, PLD5, PLPPR3, PPIL6, PRAMEF9, PRELP, PRLR, PROS1, PRR29, PTN, PTPN20CP, RANBP3L, RASL11B, RBPJP5, RGN, RIBC1, RP11-192I24.1, RP11-403I13.4, RP11-428I12.1, RP11-566K19.12, RP11-794P6.2, RP11-815J4.6, RSPH10B, RSPH14,
RTL4, SCARA5, SCGB1A1, SCN2B, SCN7A, SCUBE2, SEMA3E, SFRP4, SH3GL2, SLC16A12, SLC23A1, SLC7A2, SLIT2, SNTN, SP5, SPAG17, SPAG6, SPAG8, SPATA17, SPMIP6, SSUH2, STAB2, STMND1, SUSD4, TAAR3P,
TAGLN3, TCEAL2, TCEAL6, TCTN2, TEKT1, TIPE1, TJP1, TMEM100, TMEM130, TMEM132C, TRHDE, TRIM53BP, TTLL9, TUBB8, TXLNB, UBXN10, UMODL1, USP53, VLDLR, VWA3A, ZBBX, ZFHX4, ZNF157, ZNF229, ZNF474
